Organism: Homo sapiens
Source: Harmonizome dataset LINCS L1000 CMAP Chemical Perturbation Consensus Signatures
Set type: small molecule perturbation
Association: gene-small molecule associations by differential expression of gene following small molecule perturbation
Measurement: gene expression by L1000 assay

Increased expression (43):
- PFKL (phosphofructokinase, liver type)
- TRAPPC10 (trafficking protein particle complex subunit 10)
- MCOLN1 (mucolipin TRP cation channel 1)
- CASP10 (caspase 10)
- CCNA2 (cyclin A2)
- CISD1 (CDGSH iron sulfur domain 1)
- IFI44 (interferon induced protein 44)
- GBX2 (gastrulation brain homeobox 2)
- MAMLD1 (mastermind like domain containing 1)
- IL17RB (interleukin 17 receptor B)
- TOPBP1 (DNA topoisomerase II binding protein 1)
- ARHGAP4 (Rho GTPase activating protein 4)
- ZNF250 (zinc finger protein 250)
- ZNF23 (zinc finger protein 23)
- BARX2 (BARX homeobox 2)
- DSN1 (DSN1 component of MIS12 kinetochore complex)
- MTHFSD (methenyltetrahydrofolate synthetase domain containing)
- UXS1 (UDP-glucuronate decarboxylase 1)
- ACYP1 (acylphosphatase 1)
- PRKACG (protein kinase cAMP-activated catalytic subunit gamma)
- ALG12 (ALG12 alpha-1,6-mannosyltransferase)
- FBXL8 (F-box and leucine rich repeat protein 8)
- GJD2 (gap junction protein delta 2)
- FBXL6 (F-box and leucine rich repeat protein 6)
- POFUT2 (protein O-fucosyltransferase 2)
- THBS1 (thrombospondin 1)
- ODF1 (outer dense fiber of sperm tails 1)
- ATP2C2 (ATPase secretory pathway Ca2+ transporting 2)
- TIMM17B (translocase of inner mitochondrial membrane 17B)
- CDC42EP3 (CDC42 effector protein 3)
- UBE2G2 (ubiquitin conjugating enzyme E2 G2)
- CLDN4 (claudin 4)
- XRCC3 (X-ray repair cross complementing 3)
- CFAP410 (cilia and flagella associated protein 410)
- DKK1 (dickkopf Wnt signaling pathway inhibitor 1)
- OAT (ornithine aminotransferase)
- PTTG1IP (PTTG1 interacting protein)
- PCDH1 (protocadherin 1)
- NCKAP1 (NCK associated protein 1)
- KRT19 (keratin 19)
- SLC52A1 (solute carrier family 52 member 1)
- THEM6 (thioesterase superfamily member 6)
- DUSP13B (dual specificity phosphatase 13B)

Decreased expression (40):
RNH1 VDAC1 NOP53 CDK3 PAAF1 FTSJ3 PHEX AMZ2 CYTH2 CYFIP1 RPL17 RUBCNL PPP1R16B CHMP4A CCT6A RALB PKP1 DSE NOD2 FXR1 HSPA8 FAM50B MAFB RPL4 EPHA7
VPS51 SMAD5-AS1 HARS1 SLC15A1 P2RY14 ABTB2 RPSA FCER1G PPP3CA GREB1L KCTD14 TLE1 IFT46 HSD17B4 MAML3

Gene set: BRD-K93527821
